Organism: Homo sapiens
Source: Harmonizome dataset CM4AI KOLF21J CRISPRi Gene Perturbation Atlas
Set type: gene perturbation
Association: gene-gene perturbation associations by differential expression of gene A following perturbation of gene B
Measurement: gene expression by RNA-seq

Increased expression (248):
SLC6A2, TRPV5, TPSD1, C1orf141, MS4A15, FAM229A, PHYHIPL, NUDT18, SPINK14, LRRC63, HBB, SLC44A4, UBE2U, SSTR3, LILRB3, NPAP1, USP26, SLC26A3, LIPH, SPAM1, BTC, PGAM4, DCAF4L1, CASP4, TBX15,
TNFSF15, GALR3, CLEC14A, ACADL, CD38, CD226, ZC3H11B, PSTPIP1, ASCL5, GALNT5, AOC1, LANCL3, CLNK, GPR17, NPR3, GRM6, SMCO3, RSPH1, OR4D9, C2orf78, AIPL1, RTP4, FAM9B, KIAA1755, SLC10A5,
OR6J1, NPB, WAS, MMP12, LOC107986837, H1-6, PHF24, ROPN1B, LTB4R2, CLDN14, CAPN9, SCEL, SPI1, SPEM1, DNAAF1, KRT80, VSIR, CBLIF, FLACC1, SPMIP9, LRRC8C-DT, CPNE8-AS1, AGA-DT, REELD1, DEFB109B,
LOC124902436, RAMACL, RHEX, ALKAL1, CFAP157, TMPRSS7, TREX2, TLR1, KCNAB3, CATSPER3, COX7A1, FPR1, RAET1E, SCARA5, P2RY6, RNF151, GJA4, GPR75, TLR4, MC1R, LYLDT1, MIOX, OR51M1, F5, GATA2,
OSTN, ROPN1, ZAR1L, C6, PIWIL1, SLC12A3, C1QL2, GRHL3, MSANTD1, CH25H, GOLGA6D, TREH, CLEC4D, MAB21L1, C22orf42, EVPLL, OR2F1, VWA7, KISS1, P2RX3, MDGA1, FAM163A, CDHR4, CLIC2, RNF112,
ZNF703, KCNA6, OTC, KCNS2, ANKRD61, HSPA1L, NANOGNB, NOX3, ZMIZ1, CFAP47, SAMD7, HLA-DQA1, RAB6C, CITED1, KLHDC1, PLA2G2C, HLA-DMB, LAMB3, CXorf58, FKBP1C, SLC36A2, CCDC177, LRRC24, NMBR, MYH7B,
SLCO2B1, ITGB7, FCRLB, SIGLEC11, SIGLEC15, DEFA5, CDH17, OTOP2, PRTN3, CISH, SLC38A8, UFSP1, DNAJB13, ROM1, GPBAR1, HHIPL2, PYHIN1, PMP2, MT1M, SMIM22, ADGRF4, AMER3, PLGLB2, TBPL2, TECRL,
ANKRD33, TMIGD3, OR11G2, APOL6, SDSL, SLX1B, GAGE10, FRMPD1, TMEM132D, CIB4, BIN2, CCL27, MYF6, CD177, CD8A, TRPM2, CYP2W1, NRK, UNC119B, RHBDD2, PPP1R42, CLDN18, FRMD1, PFKFB1, FCSK,
VSIG10, FOXP2, RAD51D, DCP1A, NCEH1, FIBCD1, ABCF3, FLVCR2, WFDC1, CRIM1, CBR1, TSPAN33, PDXP, COL6A6, MCTS1, SLC25A16, TRIM44, ICA1L, CIITA, POLR3F, SLC12A6, TARBP1, PPID, ALDH5A1, GTF3C4,
MRPL32, ARHGEF15, TJP1, MORC4, RMND5A, DSC2, C1orf174, TCF19, MED14, NDUFAF1, GNB4, SAMSN1, BMP1, MPPED1, ARMCX6, SPNS2, RBPJL, TMEM67, STOX1, ENKD1, ERBIN, MMP14, ELP2

Decreased expression (123):
PRLR, AMDHD1, RTN4RL1, PTMS, CYP4Z1, MGAT2, DAND5, TMEM150B, DOC2B, LRRC32, MBLAC1, GPRC5A, SLC15A5, WDR5B, CHL1, ABHD14A, HEPHL1, RASSF9, LDHC, NR4A3, CNDP1, SULT1A2, CD79B, CATSPERD, COL9A2,
PTGDS, REP15, APOBEC3B, PLN, RAB27A, NOTCH4, ZNF419, ALX4, ADAM11, RTL4, BLNK, MUC4, ANKRD42-DT, HPD, SEMA3G, APOBEC4, S1PR1, SLC32A1, ADGRF3, UCHL1, BEX2, GUCA1A, MBD2, PKMYT1, RBX1,
COL6A3, KSR1, ZDHHC14, MELTF, PEPD, NECAB1, ZNF599, ARL14EP, CACNA1B, AP1M2, DOCK3, ADCY6, SH3BGRL3, KCNJ12, H2AC4, RFXAP, TMED5, PIP5K1C, HSDL1, SERBP1, VRK2, BCL6B, SAYSD1, ACTA2, SCN1B,
HAUS6, PITPNM1, GLI4, MYOM1, ATP12A, LHCGR, STX1A, H2AC14, KATNBL1, SNX22, LMOD1, MICALL2, PTX3, C1orf56, C13orf42, RTL8A, EFNB3, SLC7A11, VIRMA, KHDRBS2, SLC38A6, GSTP1, TSBP1, ZNF354C, ALKBH3,
MACROD1, ITGA9, TMEM259, CHST6, PSMG4, RPL17, GPR153, ESYT1, HNRNPA1L2, VDAC1, HSD17B8, ZNF780B, LIN52, PTK2, FDXR, NUP214, IER3, ATP5IF1, BLTP3B, CASK, FANCD2OS, SRSF3, CGAS

Set: FHIP2A
FHF complex subunit HOOK interacting protein 2A (NCBI Entrez Gene Database, 57700)
